# BRD-K09907482_PRL-3 Inhibitor I_PC3_24.0_h_40.0_um

Organism: Homo sapiens
Source: Harmonizome dataset LINCS L1000 CMAP Signatures of Differentially Expressed Genes for Small Molecules
Set type: small molecule perturbation
Association: gene-small molecule associations by differential expression of gene following small molecule perturbation
Measurement: gene expression by L1000 assay

Increased expression (49):
- 1060P11.3
- ACADVL (acyl-CoA dehydrogenase very long chain)
- ADRB2 (adrenoceptor beta 2)
- ANGPTL4 (angiopoietin like 4)
- ASNS (asparagine synthetase (glutamine-hydrolyzing))
- CA12 (carbonic anhydrase 12)
- CCL20 (C-C motif chemokine ligand 20)
- CD36 (CD36 molecule (CD36 blood group))
- CDKN1A (cyclin dependent kinase inhibitor 1A)
- CHST15 (carbohydrate sulfotransferase 15)
- CSTA (cystatin A)
- DDIT4 (DNA damage inducible transcript 4)
- FBLN1 (fibulin 1)
- GPM6B (glycoprotein M6B)
- HMOX1 (heme oxygenase 1)
- HSD11B2 (hydroxysteroid 11-beta dehydrogenase 2)
- IGLL3P (immunoglobulin lambda like polypeptide 3, pseudogene)
- IL1A (interleukin 1 alpha)
- IL1B (interleukin 1 beta)
- IL1R2 (interleukin 1 receptor type 2)
- ITGB5 (integrin subunit beta 5)
- IVL (involucrin)
- JUN (Jun proto-oncogene, AP-1 transcription factor subunit)
- KCNJ15 (potassium inwardly rectifying channel subfamily J member 15)
- KLF5 (KLF transcription factor 5)
- KRT14 (keratin 14)
- KRT16 (keratin 16)
- KRT6A (keratin 6A)
- LGALS2 (galectin 2)
- MAN1A1 (mannosidase alpha class 1A member 1)
- MAST2 (microtubule associated serine/threonine kinase 2)
- MT1F (metallothionein 1F)
- MT1G (metallothionein 1G)
- MT1H (metallothionein 1H)
- MT1M (metallothionein 1M)
- MYBL2 (MYB proto-oncogene like 2)
- MYC (MYC proto-oncogene, bHLH transcription factor)
- NDRG1 (N-myc downstream regulated 1)
- PCSK5 (proprotein convertase subtilisin/kexin type 5)
- PDLIM4 (PDZ and LIM domain 4)
- PLAU (plasminogen activator, urokinase)
- PPARD (peroxisome proliferator activated receptor delta)
- PRKCD (protein kinase C delta)
- RPS4Y1 (ribosomal protein S4 Y-linked 1)
- SERPINB2 (serpin family B member 2)
- SFN (stratifin)
- SLC16A1 (solute carrier family 16 member 1)
- SLC6A8 (solute carrier family 6 member 8)
- TNFRSF21 (TNF receptor superfamily member 21)

Decreased expression (26):
AGR2, ANXA5, ATP1B1, CCL18, CCN1, CKAP4, DNAJB1, DUSP4, ELOVL5, ENPP1, ETV1, FBP1, HOXA10, IFIT1, LIPA, NEBL, NPTX2, PAPSS2, PEG10, PIP, PRSS23, RPS11, SCGB2A2, SFTPA2, STMN1,
TMEM255A
